# H2AC8

Organism: Homo sapiens
Source: CM4AI KOLF21J CRISPRi Gene Perturbation Atlas, Harmonizome

Up-regulated genes (210):
LGI1, ECH1, TMEM72, BDKRB1, NANOS1, XCL1, FPR3, ERMN, MRPL27, DRC7, TCHH, LY6K, HES3, OSTN, GATA2, SMIM14, VWA5B2, CD3G, MEA1, ASL, ORM1, SPMIP9, ISL1, ASNS, MGAT4D,
PCDHGA3, LRIG1, PLEKHA3, EIF4G3, SLC6A7, EGR2, DRC1, SLC25A45, ALLC, OCM, SCN10A, AQP6, LY9, ANKIB1, ENTREP3, H2BC3, SPTLC3, ANXA13, UBE2L5, KLRF1, P2RY13, JHY, CHRM1, FGL2, BPIFB4,
H2BW2, DMRTC1B, PNMA5, SLC22A4, ATP5F1D, F2RL2, ALPK2, FMOD, EPCIP, IGFBP1, PDE1B, KIF4B, NTN5, SCARA5, PADI1, DLX3, OR5AN1, TSGA13, KYNU, PAAF1, CATSPERT, C11orf91, C4orf17, AEN, TAS2R43,
RNF227, KIF5B, PAX2, NLRC3, DIRAS2, TATDN1, PGLYRP4, ZFP92, BLCAP, NEB, PHAF1, NUTM2D, TF, ROBO4, KLHL33, PDCD1, SPDYE6, LY6H, GJB6, TUBA3D, KCNRG, NCKAP1L, PPEF2, RERGL, SYBU,
ZNF83, CNGB3, FSCN3, KLK14, PCDHB11, CCN3, PTPN13, GPR151, NPIPA8, GALNT6, ERLN, KLK11, LPIN1, DUXB, SLC5A8, MARCOL, HBZ, FBXO39, PCDHA3, ZNF32, AKR7A3, CLP1, LRRC56, C1orf141, OR5V1,
B4GALNT2, PARD6B, CIMAP2, CCDC198, LILRB3, NYX, C2CD4A, GLOD5, HMGB4, PLGLB1, PATE2, KIF19, TMEM229A, RBM44, VTN, FCRL3, GNRH1, NHLRC1, CDHR5, ZNF346, LTF, SLC10A6, TBK1, H2AJ, TAS2R13,
PDC, TRAPPC6B, KLHL11, CASQ2, ARSH, PROP1, MAPK9, ALDOB, BEST3, PRSS50, HTR6, CCDC187, PEAK3, RXFP1, PTGS1, TTC36, CDCP2, SLC22A9, TBC1D28, TRIM17, DYNAP, HKDC1, MCHR2, BIN2, INSIG1,
CTXN3, ARL5C, OR9A2, DEUP1, SMR3B, SDR42E2, PATE1, DYSF, CA9, ASB9, LPA, SLCO1C1, AKR7L, UGT1A7, CPHXL2, FDFT1, OR52A5, TH, NOD2, PLN, PFAS, SH2D7, MT1A, OR2J3, CHRNB3,
ADRA1D, APOA2, WDFY4, ZBTB47, P2RX1, OR9Q1, TNNI2, ZNF831, TM4SF20, VWA2
